Organism: Mus musculus
Source: Enrichr library Gene Perturbations from GEO
Set type: genes differentially expressed after knockdown, knockout, mutation or overexpression of the named gene
Resource: http://www.ncbi.nlm.nih.gov/geo/

Up-regulated or higher (269):
AI661384, Mmp13, Upk1b, Gbp2, Pln, Tubb1, Acod1, Ifi47, Pappa2, Irag1, Sult5a1, Kcne4, Adgrg3, Bcl2l15, Exd1, Rtn4rl2, Krt15, Akr1e1, Tubb5, Oasl1, Gdf10, Fn1, Golm2, Hspa1b, Dmbt1,
Spdyaos, Ltf, Itln1, Mettl21e, E030016H06Rik, Ubd, Meox1, Ccl8, H2-T22, Nrn1, Pgam2, F630007L15Rik, Myh6, Calhm5, E030047P09Rik, Smpx, Corin, Cxcl10, Slamf8, Lmod2, Cfi, Itga6, D830026I12Rik, Gvin1, Batf2,
Egr1, Gbp7, Me3, Eda2r, Xlr3b, Col5a1, Tnfsf9, Fcgr1, Chrna7, Oas3, Mela, Homer1, Gm8350, Timmdc1, Popdc2, AU023617, Frem1, 4930486L24Rik, Mx1, C130057M05Rik, Rpl7l1, Nppa, Stat1, Actc1, Ctla4,
Irgm2, Gbp2b, Hamp, Zc3hav1l, Isg15, Mtcl2, Nnmt, Apol6, 5033406O09Rik, Oasl2, Kdelr3, Nefh, Prmt8, Ifi202b, Hba-a2, Ccdc122, Ptx3, Gchfr, Sirpb1a, Mybphl, Adamts1, Ovgp1, Mefv, Ahrr, Snapc1,
Pmaip1, Gbp3, Apol9b, Grp, Alpl, BC023105, B930093H17Rik, Myoz2, Tgtp1, Fam199x, Myo1h, Mx2, 9430081I23Rik, Samsn1, Cxcl9, Bst2, Gfpt2, Clec1b, Csrnp1, Trim5, Ackr3, H2-T23, Per1, BC023969, Pigt,
Mybpc3, Calhm6, Coxfa4l3, Ifi27l2a, B230214O09Rik, Igtp, Colgalt2, Gm9983, Mn1, Mlip, H2-D1, C920006O11Rik, Stbd1, Kcnh1, Src, 6430537K16Rik, Adamts9, Snhg26, E430024C06RIK, Rgs13, Prg4, Agr2, Scara3, Slc13a2, Csrp3,
Hoxa7, Raet1a, Ube2l6, Rsad2, Sfrp1, Usp18, Casq2, Tnnt2, Cpt1b, H2-Q6, Alas2, Nlrc5, Ifit2, Sdc4, Aqp3, Ly6d, Irgm1, Zfp146, Lum, Mmp3, Ifit1, Aif1, Pmvk, LOC100505088, Ryr2,
H2-Q8, Cmya5, Gprc5b, Cox6a2, Tmem182, Tes3-ps, Nkx2-2, Tnnc1, Ms4a4c, Tmsb15l, Acoxl, Tmem71, Rbm45, Lama1, Srl, Dcstamp, Fos, Ccdc57, Rhoj, Ereg, Myom2, Ifih1, Dapl1, AI506816, Ido1,
Actn2, D17H6S56E-5, Bpifa1, Sned1, 4930518I15Rik, Hspa1a, Gvin5, Gpr18, Bdkrb1, Adamts15, Psmb9, Tcap, 9530053H05Rik, 2900001G08Rik, Slfn4, Klrk1, Ccn5, Oas2, Slc7a10, Rbm20, Gbp10, D5Ertd255e, Vsig4, Ctse, Ccl7,
Il18bp, Kcnj8, Krt5, H2-T24, Ciita, Plac8, Iigp1, Ifi44, Pilrb1, Serpina3g, Bex4, Prss22, Cox8b, Muc16, Myl7, Upp1, Eppk1, Zbp1, D430019H16Rik, Ctsk, Tnni3, H2-Q10, Gzmk, Klhl42, Ctla2b,
Dll1, Gbp6, Cd69, Itgbl1, Gm7536, Pop4, H2-Q7, Ntf3, Oas1a, G530011O06Rik, Gbp8, H2-T11-ps, Gm6756, Cdhr1, 1200015M12Rik, Irf7, Dhrs7c, Ckmt2, Gpr35

Down-regulated or lower (331):
2300002M23Rik 2610005L07Rik 2900097C17RIK 4733401A01Rik 4833414E09Rik 5033430J17RIK 5430410E06Rik 5430414B12Rik 8030447M02Rik 8030497I03Rik 9130221J17Rik 9530036O11Rik A430108G06Rik A530030E21Rik A930041H05Rik Loricrin Abcb6 Abcc1 Abcc3 Abtb1 Acaa1b Acox2 Acsm1 Ada Adamtsl5
Adcyap1r1 Adh7 Ago2 Agrp Ahr Ahsp AI480624 Akap14 Akr1b8 Akr1c14 Akr1c19 Aldh1a7 Aldh1l2 Aldh3a1 Angptl7 Aox1 Aox3 Arg1 Aspg Asprv1 Atp13a5 Atp2a1 AU015536 Azgp1 B3gnt7
Bbof1 BC018473 BC048546 Bcat2 Bex1 Blvrb Bmal1 Bnipl C80889 Calm4 Capn1 Cat Cbr1 Cbr3 Cbs Cckar Ccl20 Ccl3 Cd164l2 Cd200r4 Cd300lb Cd99 Cda Cenpb Cep70
Ces1e Ces1f Ces1g Chad Chil3 Chn2 Chst8 Clec2d Clec4d Clec4n Cmtm8 Cnfn Cracdl Crct1 Creg1 Csta1 Ctxn3 Cx3cr1 Cxcl3 Cxcl5 Cyb5a Cyp2a5 Cyp4f39 Cysrt1 Cytl1
D10Ertd638e D530037H12Rik Defb4 Dnai3 Dpp7 Dsc1 Dvl2 E330018D03RIK E330020D12Rik Ear1 Lbp Elf5 Entpd5 Fabp7 Fcamr Fetub Fga Fgfbp1 Fgg Fhdc1 Fmo3 Fpr1 Ftl1 Ftl2-ps G6pd2
G6pdx Gabrp Gclc Gclm Gdf15 Gdpd2 Gdpd3 Glycam1 Gm14964 Gm17586 Gm19439 Gm3579 Gm8096 Gm94 Gpld1 Gpx2 Gss Gsta1 Gsta2 Gsta3 Gsta4 Gstm1 Gstm2 Gsto2 Gstp1
Gstt1 Gstt3 Gsr H19 H2-T7 H2bc18 Hmox1 Hpn Hrnr Idh1 Igfbp2 Ighg Ighg2b Ighv1-72 Igkv15-103 Igkv19-93 Igkv4-72 Igkv6-15 Igkv6-20 Igkv8-30 Ikbkg IL1F9 Il6ra Itih1 Itih3
Izumo4 Jcad Jchain Kcnj13 Kcnk2 Klhl24 Kprp Krt1 Krt4 Krt78 Krt85 Krtdap Lce1a1 Lce1a2 Lce1b Lce1c Lce1d Lce1i Lce3a Lce3b Lce3c Lce3f Ldhd Lgals7 Lgi3
Lipa Lipf Lmntd2 LOC100041885 LOC100047957 LOC100504898 LOC433053 Lrp5 Lrrc26 Ly9 Lypd2 Lypd5 Lypd6b Marco Lpcat4 Meig1 Mettl27 Mgst2 Mid1 Mid2 Mob3b Morn2 Mrgprf Mt3 Mt4
Myh1 Myh8 Mylpf Myot Neb Nfam1 Nfe2l2 Nfic Nfkbid Nkx2-1 Nnat Nqo1 Nudt11 Ocel1 Osgin1 Padi4 Pam Parvg Pdgfc Pgd Ggt1 Pir Pla2g15 Pla2g2d Pla2g4b
Pon1 Pparg Prkag3 Prkar2b Proz Ptgr1 Pxn Rac3 Radil Rap1gap Rarres1 Rassf10 Reep6 Retnla Rgl1 Rnf128 Rnf186 Rps4l Saxo4 Sbsn Serpinb11 Serpinb3a Serpinb3c Serpind1 Sf3a2
Sfn Sh3rf2 Shh Slc11a1 Slc16a11 Slc23a2 Slc37a1 Slc39a4 Slc40a1 Slc48a1 Slc6a15 Slc7a11 Sprr3 Sptssb Srxn1 St3gal3 Stard9 Susd2 Tafa2 Taldo1 Tbxas1 Teddm3 Tekt4 Tfec Tgfbr1
Tgm3 Them5 Thnsl2 Timm9 Tle5 Tle6 Tmem117 Tmem45a2 Tmem45b Tmem54 Tmt1a3 Tnfrsf23 Tnfsf13os Tnnc2 Tnnt3 Tppp3 Trim12c Trim29 Trim68 Tspan3 Tst Ttc38 Txnrd1 Uchl1 Ugt1a10
Veph1 Vstm2a Wfdc21 Zbtb12 Zc3h12a Zfp979

Gene list: Nfe2l2 KO mouse GSE18344 sample 966
Study: GSE18344
